# SYNCRIP KD human GSE17385 sample 113

Organism: Homo sapiens
Source: Enrichr library Gene Perturbations from GEO
Set type: genes differentially expressed after knockdown, knockout, mutation or overexpression of the named gene
Resource: http://www.ncbi.nlm.nih.gov/geo/

Up-regulated or higher (267):
AARS1, ADA2, ADAM9, AHSA2P, ALDH1L2, ALOX5AP, ANKRA2, ANKRD28, ANKRD60, APBB1, APBB3, ARFGAP3, ARRDC3, ASNS, ASS1, ATF3, ATF4, ATP6AP1, BBC3, BEX2, BFSP2, BIN2, BLVRB, BNIP3L, BTBD3,
BTG1, C18orf32, CALCOCO1, CCL3, CCL4, CCL5, CCNB1IP1, CCNL1, CCNL2, CCPG1, CCR3, CD28, CD37, CDKN1A, CEBPB, CEBPG, CHAC1, CITED2, CRELD1, CRELD2, CRIPAK, CSRNP1, CST3, CTSS, CXXC4,
DDIT3, DDIT4, DEPTOR, DNAJB9, DNAJC10, DNAJC3, DNASE2, DUSP1, DUSP22, DUSP5, DUSP6, EDEM1, EGR1, EIF1, EPB41L4A-AS1, EVI2A, EVI2B, FAM117A, FAM8A1, FCRLA, FEM1B, FHIT, FOS, FOSB, FOXO3,
FOXO3B, FTL, FUCA1, GADD45A, GARS1, GAS6, GNS, GOLGA6L5P, GOLGA8A, GOLGA8B, GOLGA8G, GOLGA8H, GPR108, GRINA, GTPBP2, H1-10, H3-3B, HBP1, HERPUD1, HLA-B, HLA-DMA, HLA-E, HOMER3, HSPA13, HSPA5,
HSPA6, HYOU1, ID2B, IFI6, IFRD1, IGLV6-57, IL15, IRF7, IRF9, IRS1, IRS2, ISG15, ISG20, IZUMO4, JUN, JUND, KCNN3, KIF21B, KLF4, KLF6, LAPTM5, LEFTY2, LGMN, LINC00173, LINC00494,
LINC00623, LINC00920, LINC01002, LINC01123, LINC01215, LINC01424, LOC100131564, LOC100287676, LOC100289098, LOC100506098, LOC100506312, LOC100506966, LOC100507226, LOC100510224, LY9, LY96, MAF, MAFF, MALAT1, MAMDC2, MANF, MAP1LC3B, MAP3K8, MARCKS, MARS1,
METTL23, MST1, MTHFD2, MX1, NAMPT, NBDY, NCF4, NEAT1, NEU1, NFE2L1, NFKBIZ, NME3, NR1D2, NRBP2, OAS1, ODAPH, OGT, ORAI3, OTUD1, P2RX1, PAG1, PAM, PAN2, PATL2, PBXIP1,
PCK2, PELI1, PHLDA1, PHYH, PIERCE2, PIP5KL1, PLD3, PLEK, PLK2, PMAIP1, PNOC, PNRC1, POLD4, PPIC, PPP1R15A, PRNP, PSAT1, PTPN6, RAB11FIP1, RAB24, RAB39B, RGS1, RGS2, RHCG, RHOB,
RILPL2, RPS10P7, RRAGD, RRAS, RTN2, RTN4RL2, SAT1, SCNN1B, SECISBP2, SELPLG, SERINC1, SERPINI1, SESN2, SETBP1, SGK1, SH2D2A, SIK1, SLC18B1, SLC1A5, SLC25A20, SLC38A2, SLC3A2, SLC67A1, SLC7A11, SMIM14,
SNHG19, SPINK2, ST3GAL5, STARD9, STAT4, SYTL1, TCEAL4, TCL1B, TCN2, TEX19, TIPARP, TM7SF2, TMC4, TMEM187, TMEM263, TMEM42, TMEM63B, TMT1A, TNFAIP3, TP53INP2, TRAPPC6A, TRIB1, TRIB3, TRIM22, TRIM72,
TRPM8, TSC22D3, TSPAN31, TTC32, TVP23B, U2AF1L4, VEGFA, VPS37B, WBP2, WHAMM, WIPI1, XPC, XPOT, YPEL5, ZBP1, ZFP36, ZNF580

Down-regulated or lower (333):
ABRACL, ACAT2, ACLY, ACOT7, ADISSP, ALDOA, ALG3, ALYREF, AMD1, ANLN, ANP32B, ANP32E, ANXA5, AP2S1, ARHGAP11A, ASF1B, ASPM, ATAD2, ATAD5, ATP5MC1, ATP5MG, ATP5MJ, ATP6V0D1, AURKA, AURKB,
BANF1, BIRC5, BLM, BLOC1S1, BOLA3, BRCA1, BRI3BP, BTF3, BTF3P11, BTF3P13, BUB1B, CALM3, CBLN2, CCNA2, CCNB1, CCNF, CCT4, CCT6A, CDC20, CDC25A, CDC25B, CDC45, CDCA2, CDCA3, CDCA5,
CDCA8, CDK1, CDKN3, CENPA, CENPE, CENPF, CENPK, CENPM, CENPS, CENPW, CEP55, CHAC2, CKAP2L, CKS2, CORO1A, CRIP1, CSE1L, CTPS1, DAZAP1, DBF4, DCK, DCTPP1, DDX39A, DEPDC1B, DHCR24,
DHFR, DLEU2, DLGAP5, DNA2, DTL, DUT, DYNC2I2, E2F2, E2F8, EBNA1BP2, EIF4A3, EMG1, EP300-AS1, EPR1, ERCC6L, ESPL1, ETS1, EXO1, FABP5, FAM111B, FANCG, FANCI, FBXO5, FDFT1, FEN1,
FHL2, FIRRM, FLJ45482, FOXM1, GAPDHP62, GBE1, GEMIN5, GGH, GINS1, GINS3, GLRX2, GMNN, GPAT2, GSPT1, GTSE1, H4C12, H4C3, HAT1, HDGF, HES6, HJURP, HMGB1, HMGB3, HMGB3P1, HMGCR,
HMGN2, HSP90AA1, HSPA8, HSPE1, HSPH1, HYPK, ID1, ID3, IFRD2, IMPA2, IMPDH1, KIF11, KIF14, KIF15, KIF18A, KIF18B, KIF20A, KIF22, KIF23, KIF2C, KIF4A, KPNA2, LDHA, LDHC, LIG1,
LINC00917, LMNB1, LOC100131170, LOC100505497, LOC100506403, LOC100507636, LOC101929153, LOC285628, LOC349160, LOC494150, LSM5, LSM6, LYAR, MAD2L1, MAGI2, MAK16, MBD3, MCM10, MCM2, MCM4, MCM5, MCM7, ME2, MED21, MELK,
MGAT4EP, MIR1244-3, MIS18A, MIX23, MKI67, MRPL11, MRPL15, MRPL32, MRPL58, MRPS17, MRPS2, MRTO4, MSH2, MTFR2, MYB, MYBL2, NCAPD2, NCAPD3, NCAPG, NCAPG2, NCAPH, NDC1, NDC80, NEIL3, NEK2,
NET1, NME1, NME4, NOL11, NUDT1, NUF2, NUP107, NUP155, NUP205, NUP85, NUP93, NUSAP1, OIP5, ORC1, ORC6, PA2G4, PA2G4P4, PARPBP, PBK, PCNA, PCP4, PFAS, PHB1, PIR, PKM,
PLK1, PLK4, POLD1, POLE2, PSMB3, PSMC3, PSMD1, PSMD14, PSMD2, PTGES2, PTMAP5, PTTG1, RAB10, RACGAP1, RAD51AP1, RAD54L, RANGAP1, RBM28, RCC1, RFC4, RNASEH2A, RPA2, RPA3, RPIA, RPP40,
RRM1, RRM2, RRP1B, RRP9, RUMY4, SAC3D1, SACK1D, SAPCD2, SCAMP3, SEM1, SF3B3, SGO2, SHCBP1, SKA1, SKA3, SLC25A10, SLIRP, SMC2, SMS, SNHG16, SNRNP25, SNRPA, SNRPA1, SNRPD3, SNRPF,
SNRPG, SPAG5, SPC24, SPC25, SRM, SRSF1, SRSF2, STIL, STIP1, STMN1, SUCLA2, SUV39H1, SUV39H2, TACC3, TAF5, TCEAL2, TCF19, TEDC2, THOC3, TIMM21, TIPIN, TK1, TM2D3, TMEM126A, TMEM97,
TMPO-AS1, TMSB15A, TOMM22, TOP2A, TPI1, TPRKB, TPX2, TRIP13, TTK, TUBA1A, TUBA1B, TUBA1C, TUBA3C, TUBA3D, TUBB, TUBB3, TUBB4B, TVP23A, TXN, UBE2C, UBE2T, UCK2, UFD1, UHRF1, UNC13C,
UNG, VRK1, WDR12, WDR77, ZNF367, ZNF431, ZWILCH, ZWINT

Study: GSE17385
